Organism: Homo sapiens
Source: Harmonizome dataset Tahoe Therapeutics Tahoe 100M Perturbation Atlas
Set type: drug perturbation
Association: gene-drug perturbation associations by differential expression of gene following drug perturbation
Measurement: gene expression by RNA-seq

Increased expression (100):
- ENO2 (enolase 2)
- GOLGA4 (golgin A4)
- RPS12 (ribosomal protein S12)
- ANKRD12 (ankyrin repeat domain 12)
- FTL (ferritin light chain)
- RPS3 (ribosomal protein S3)
- PRRC2C (proline rich coiled-coil 2C)
- AKAP9 (A-kinase anchoring protein 9)
- SDK1 (sidekick cell adhesion molecule 1)
- ANK2 (ankyrin 2)
- HIVEP2 (HIVEP zinc finger 2)
- FAF1 (Fas associated factor 1)
- APLP2 (amyloid beta precursor like protein 2)
- MBD5 (methyl-CpG binding domain protein 5)
- BACH2 (BACH transcriptional regulator 2)
- GARS1 (glycyl-tRNA synthetase 1)
- RPL13A (ribosomal protein L13a)
- RBPJ (recombination signal binding protein for immunoglobulin kappa J region)
- EIF2S2 (eukaryotic translation initiation factor 2 subunit beta)
- CTNND1 (catenin delta 1)
- GYS1 (glycogen synthase 1)
- SP100 (SP100 nuclear body protein)
- RPL4 (ribosomal protein L4)
- RPL37A (ribosomal protein L37a)
- ANKRD11 (ankyrin repeat domain 11)
- HDAC9 (histone deacetylase 9)
- GCC2 (GRIP and coiled-coil domain containing 2)
- TTC3 (tetratricopeptide repeat domain 3)
- MED13L (mediator complex subunit 13L)
- ID3 (inhibitor of DNA binding 3)
- PSAT1 (phosphoserine aminotransferase 1)
- WNK1 (WNK lysine deficient protein kinase 1)
- ANKHD1 (ankyrin repeat and KH domain containing 1)
- RAB6A (RAB6A, member RAS oncogene family)
- ERC1 (ELKS/RAB6-interacting/CAST family member 1)
- PITPNC1 (phosphatidylinositol transfer protein cytoplasmic 1)
- AHI1 (Abelson helper integration site 1)
- HNRNPA1 (heterogeneous nuclear ribonucleoprotein A1)
- THOC2 (THO complex subunit 2)
- RALGAPA2 (Ral GTPase activating protein catalytic subunit alpha 2)
- TCF12 (transcription factor 12)
- UBXN4 (UBX domain protein 4)
- AKAP12 (A-kinase anchoring protein 12)
- EPB41 (erythrocyte membrane protein band 4.1)
- RPL36 (ribosomal protein L36)
- BOD1L1 (biorientation of chromosomes in cell division 1 like 1)
- ALMS1 (ALMS1 centrosome and basal body associated protein)
- LUC7L3 (LUC7 like 3 pre-mRNA splicing factor)
- RIC1 (RIC1 partner of RAB6A GEF complex)
- NUP58 (nucleoporin 58)
- WSB1 (WD repeat and SOCS box containing 1)
- HNRNPH1 (heterogeneous nuclear ribonucleoprotein H1)
- TET2 (tet methylcytosine dioxygenase 2)
- PDE7A (phosphodiesterase 7A)
- FAM162A (family with sequence similarity 162 member A)
- NAMPT (nicotinamide phosphoribosyltransferase)
- MEF2A (myocyte enhancer factor 2A)
- AP2B1 (adaptor related protein complex 2 subunit beta 1)
- UIMC1 (ubiquitin interaction motif containing 1)
- NACA (nascent polypeptide associated complex subunit alpha)
- ADGRA3 (adhesion G protein-coupled receptor A3)
- METTL15 (methyltransferase 15, mitochondrial 12S rRNA N4-cytidine)
- PER1 (period circadian regulator 1)
- KDELR1 (KDEL endoplasmic reticulum protein retention receptor 1)
- SOS1 (SOS Ras/Rac guanine nucleotide exchange factor 1)
- TMF1 (TATA element modulatory factor 1)
- GOSR2 (golgi SNAP receptor complex member 2)
- PELP1 (proline, glutamate and leucine rich protein 1)
- DOCK4 (dedicator of cytokinesis 4)
- MYO19 (myosin XIX)
- MGAT5 (alpha-1,6-mannosylglycoprotein 6-beta-N-acetylglucosaminyltransferase)
- CMIP (c-Maf inducing protein)
- SYF2 (SYF2 pre-mRNA splicing factor)
- PATJ (PATJ crumbs cell polarity complex component)
- MAP2K1 (mitogen-activated protein kinase kinase 1)
- RPL17-C18orf32 (RPL17-C18orf32 readthrough)
- DDIT4 (DNA damage inducible transcript 4)
- SET (SET nuclear proto-oncogene)
- JMJD1C (jumonji domain containing 1C)
- ERBIN (erbb2 interacting protein)
- PTK2 (protein tyrosine kinase 2)
- RYBP (RING1 and YY1 binding protein)
- IGF2R (insulin like growth factor 2 receptor)
- NFE2L1 (NFE2 like bZIP transcription factor 1)
- GIGYF2 (GRB10 interacting GYF protein 2)
- OTUD7B (OTU deubiquitinase 7B)
- UBA6 (ubiquitin like modifier activating enzyme 6)
- GPT2 (glutamic--pyruvic transaminase 2)
- PALS2 (protein associated with LIN7 2, MAGUK p55 family member)
- CXCL8 (C-X-C motif chemokine ligand 8)
- PTEN (phosphatase and tensin homolog)
- UBE2E1 (ubiquitin conjugating enzyme E2 E1)
- TAX1BP1 (Tax1 binding protein 1)
- MTREX (Mtr4 exosome RNA helicase)
- RPS18 (ribosomal protein S18)
- SLC7A11 (solute carrier family 7 member 11)
- KCNMA1 (potassium calcium-activated channel subfamily M alpha 1)
- INSIG1 (insulin induced gene 1)
- CRYBG3 (crystallin beta-gamma domain containing 3)
- EIF5B (eukaryotic translation initiation factor 5B)

Decreased expression (100):
GAPDH AHNAK VCL CPED1 PTMA NFAT5 ADAM10 B3GALT1 PDE4B EGFR INPP4B TPT1 TMSB4X BMP10 ZEB1 TNFRSF11B DLG1 EML4 TJP1 GLI3 PKM PDE4D ACTG1 GLI2 ECT2
NPAS2 ANXA1 SLC38A2 HSP90B1 MYO5C CYB5B FLNB CITED2 DPYD HSPA5 NCEH1 NBEA RHOA MKI67 LPP EZR RPL34 ARL4C RPL7A HSPD1 CACNB4 EBNA1BP2 S100A10 TEAD1 FOXP1
HNRNPA2B1 TRERF1 ANLN EEF2 CENPE TOP2A AGAP1 EEF1A1 MICAL2 MYOF MTHFD1L CCND1 CENPF BMP2K RBMS3 EFNA5 ARL6IP1 TTC28 SMNDC1 HSPB1 SMC4 LDHA HSPH1 HNRNPU ALDH3A2
EVI5 GALNT5 HSPA8 MINDY2 PDE7B EIF4G2 YWHAZ POTEF TPX2 RPS25 HJURP GNB1 PPM1L RPS8 CALM2 SERPINB1 RTN4 DIAPH3 SLC1A3 ASPM MBNL1 IRF2BP2 SPTAN1 PRELID2 S100A9

Gene list: SBI-0640756_SNU-1
SBI-0640756 perturbation in SNU-1 cell line (Tahoe Therapeutics)
